Gene set: Tetramethylsilane
Species: Homo sapiens
Database: Enrichr library LINCS L1000 Chem Pert Consensus Sigs
Set type: genes differentially expressed after treatment with a drug or compound
Resource: https://maayanlab.cloud/sigcom-lincs/#/Download

Up-regulated or higher (244):
ACSL1, ACTG2, ADARB1, ADCY1, ADGRA3, AKAP9, ANKS1A, AOC3, AQP9, ASCL1, ASPH, ASRGL1, ATP2B2, BCHE, BIRC5, BMP6, BPIFA1, CAB39, CASP2, CAST, CBX6, CCDC86, CCL18, CCNA2, CCR1,
CD14, CD163, CD200, CD36, CDC25B, CDH1, CDK11A, CENPF, CEP57, CES1, CHMP4A, CHST1, CLCA2, COBLL1, COL2A1, COQ8A, CPS1, CPT1A, CRYM, CTSB, CUX1, DDX17, DES, DKC1, DLD,
DNAJA3, EDNRA, EGFL6, EHD3, EHMT2, EIF3L, EIF5A, ERI2, ESRP1, EXOSC4, EXPH5, F13A1, FAM13A, FAM149A, FASN, FAXDC2, FBXO11, FEN1, FGR, FHL1, FILIP1L, FKBP5, FRY, FSD1, FTH1,
FZD10, GGA1, GGA3, GINS1, GLUL, GPM6B, GRB14, GRIA2, GRINA, GTF3A, HEY1, HMG20B, HMGA1, HNRNPL, HOXB2, HOXB6, HSD17B6, HSPA8, HUWE1, IFT38, IGSF3, IL17RB, IMPA2, IQSEC1, IRAK1,
IRS2, KANK1, KANK2, KAT8, KCND3, KDR, KIF15, KIF2C, KLHL9, LAMA4, LONP2, LPL, LRRC47, LYVE1, MAF, MAGEA12, MAGEA3, MAGEA6, MAOA, MAOB, MAP3K5, MARCO, MAVS, MBD2, MBOAT7,
MCM2, MEIS1, MGLL, MICALL1, MLPH, MMACHC, MMP12, MPO, MPPED2, MRTFB, MS4A4A, MS4A6A, MTHFD1, MTMR4, MYH10, NAV2, NBEA, NBPF10, NCOA1, NDP, NID1, NOTCH1, NOTCH2, NOTCH2NLA, NPIPB3,
NPTX1, NPTX2, NR2F1, NR2F2, NUP85, NUSAP1, PAEP, PALMD, PCK1, PCP4, PCSK1, PDAP1, PDXDC1, PDZRN3, PERP, PHIP, PHLPP1, PI4KA, PIK3R1, PLCB1, PLK1, PLN, PLP1, PNN, POLR1C,
PPP1R26, PRAME, PRKAR2B, PRMT1, PRR11, PRR14, PSMD6, PTPN3, PUF60, PXMP2, PYGB, RAB13, RAP1GAP2, RBBP7, REPIN1, RFC5, RGS17, RIN2, RPS4Y1, S100B, SAMM50, SCD5, SCRIB, SEC14L1, SEPHS2,
SF3A1, SF3B3, SLC24A3, SLC26A2, SLC29A1, SLC39A6, SLC47A1, SLC6A15, SNRNP25, SNX13, SORBS1, SSX2IP, ST13, STON1, STUB1, STUM, SYT17, TAF15, TBC1D16, TBL1X, TIMP4, TLE1, TNC, TNS3, TOM1L1,
TOP1, TREM1, TRIM37, TRMT5, TSC2, TUFM, TYMS, USP7, VSNL1, WDR7, WNT5A, XYLT1, ZCCHC2, ZIC1, ZMYND8, ZNF185, ZNF512B, ZNF589, ZYX

Down-regulated or lower (247):
ABL1, ABLIM1, ACAA2, ACTB, ADAMTS1, ADM, ADO, AKR1B10, AMIGO2, AMPD3, ANXA5, APOA1, ARHGDIB, ASNS, ASS1, ATF3, ATP6V1D, ATP6V1G1, AZGP1, BANK1, BASP1, BHLHE41, BIK, BIRC3, BPGM,
C1GALT1, C3, CASP10, CAVIN3, CCL20, CCN1, CCN2, CD48, CEACAM6, CFB, CHAC1, CHI3L1, CLDN4, CLDND1, CLEC2B, CMAS, COL14A1, COMP, CRABP1, CRIP1, CRIP2, CRK, CST1, CST6, CTSE,
CXCL1, CXCL10, CXCL14, CXCL5, CXCL8, CYBA, CYP1B1, CYP51A1, DDAH1, DDAH2, DEGS1, DEPP1, DHCR24, DHCR7, DKK1, DNAJB9, DNAJC6, DPYSL2, DUOX2, DUSP5, DYNLL1, E2F2, EFEMP1, EFHD1, EGR1,
EGR2, EGR3, ELF3, ENAH, EPHA2, ETNK1, EVI2A, EZR, FABP5, FBLN5, FOLR1, FRZB, FST, FUT8, FZD7, GADD45B, GALC, GALNT6, GATA6, GATM, GEM, GGT1, GLIPR1, GLS, GOLT1B,
GPRC5A, HBEGF, HMGCS1, HOXC6, HSD17B12, ICAM1, IER2, IER3, IFI27, IFI44, IFI44L, IFIT1, IFIT3, IFITM1, IGFBP6, IKBKE, IL1A, IL32, IL6, IL7R, IMPA1, INHBA, INHBB, INSIG1, ISG20,
ITGAV, ITM2A, JCHAIN, JPT1, KLF10, KLK6, KRT17, KRT19, KRT7, KRT8, LAMC2, LBH, LCK, LCN2, LDLR, LGALS3BP, LIF, LMCD1, LRRC15, LTB, MDK, MFAP4, MMP10, MMP7, MMP9,
MSMO1, MX1, MXRA8, MYRF, MZB1, NDUFS7, NEDD4, NFKBIA, NR0B1, NR4A1, NRBF2, NRG1, NT5DC2, OAT, OLFML3, OPTN, P3H2, PADI2, PCSK5, PDZK1IP1, PENK, PHLDA2, PI3, PKP2, PLAAT3,
PLAAT4, PLAC8, PLAU, PMEPA1, POLR2I, POU2AF1, PPP1R3C, PRKCQ, PSAT1, PTHLH, PTP4A3, PTX3, PYROXD1, RAB5B, RAPGEF5, RBM3, RBP1, RCAN1, RECK, REG1A, RFC2, RHOB, RP2, RSAD2, S100A11,
SCGB2A2, SELENBP1, SERPINA3, SERPINB9, SERPINE2, SERPINI1, SGPP1, SH3YL1, SLC38A1, SLC5A6, SLC75A1, SLC7A5, SMAD7, SMAGP, SOX9, SPINK1, SQLE, SRPX2, STK17A, TACSTD2, TAX1BP3, TBCB, TCEAL9, TESC, TGFA,
THBS1, TIPARP, TM4SF1, TM4SF4, TNFAIP2, TNFAIP3, TNFAIP6, TNFAIP8, TNFRSF12A, TNFSF10, TRIB2, TRIM22, TRIM36, TSPAN8, TUBB2A, TUFT1, TXNDC9, UCHL1, VCAM1, VTCN1, WIPF1, ZNF140
